Set: BRD-K49507197
Species: Homo sapiens
Database: Harmonizome dataset LINCS L1000 CMAP Chemical Perturbation Consensus Signatures
Set type: small molecule perturbation
Association: gene-small molecule associations by differential expression of gene following small molecule perturbation
Measurement: gene expression by L1000 assay

Increased expression (206):
MYO5C, CSGALNACT1, HOXD11, SLC26A10P, CBFA2T2, ZBTB14, CADM1, CEP290, DPP6, BMP8A, FOXG1, HTR2B, MST1, ZBTB25, PIGB, PCNP, TTLL3, CHAF1B, DENND4C, SH2D1A, H2AC25, RAMP1, RBMX2, MTCH2, HOXA11,
NINL, MEPE, C2orf72, EBLN2, AGBL2, SPAG11B, HGSNAT, NSUN3, KIF5C, PARP16, ID2, ZNF75D, NUP107, CHMP2B, PCSK1N, MNS1, RGS13, BRD1, N4BP2L2, SAXO6, H2BC13, LOC155060, RIBC2, GOLGA7, PIP4K2C,
GMCL1, CEBPD, ACACB, TAF4, PLCG1, AKAP7, FBXO9, SLC35E3, ASCC1, KDM7A, LUC7L, PUS3, FOXC1, SEMA6A, H2AC8, ADCY6, UEVLD, NEIL3, KCNK1, FAS, MTF2, SOBP, PMS2P3, MERTK, PHF20L1,
CLDN15, SETD2, GCHFR, GALNT12, NPL, ZNF692, MKS1, KLF3-AS1, EEF1AKMT3, POLI, PRELP, INSL4, R3HDM2, NOL4, EFHC2, ATP5MG, RETREG1, AGO4, RHPN1-AS1, PDE9A, GDF9, ASIC2, FKBP6, CTDSP2, TCF12,
RAG1, CDH10, REPS1, GOLGA8A, XYLB, NHERF4, DNTT, MLXIP, HIRA, CUX1, ANGEL1, COX5A, POLR3K, SMC4, MTCL2, CCT6B, FIRRM, NPHP4, ATP5MF, FAM153A, ALPG, BBOF1, HOXD10, FUT9, ZNF767P,
RAB22A, SFRP4, RNF14, CFAP45, MXI1, C14orf132, TEKT2, HOXC4, RNASEL, MAGEC2, NDUFB4, BAG2, TMEM134, KAT6A, CIDEC, TMEM127, GDE1, TFDP1, DIP2C, KIF14, PARD6A, MSL1, COCH, DAPK1, ZNF117,
STK26, LSM8, PPIC, HOXD9, CNTLN, OAZ2, KLHL9, IFT52, RWDD2A, FUBP1, ANKH, DBF4, PCDH9, NPTN, STIMATE, FGFR3, DMXL2, CPVL, ZDHHC14, LZTFL1, MAD2L1BP, PCDHGB5, KLRC3, GPR132, WASF3,
ABCG2, PRKD3, PPP1R1A, MITF, TSNAXIP1, GDPD3, ZFYVE21, CLMN, WDR73, HOXA1, CENPC, C11orf71, CREBZF, TRIM52, HOXA10, EOLA2-DT, ELSPBP1, CREM, VTI1B, TFDP2, DNAAF1, ING4, PRDX6, DUSP8, DCTN2,
FANCI, MAFB, SLC25A6, ACTL8, B4GALNT1, POLE

Decreased expression (218):
IL36G, PIP, TBCB, SH2D3C, GNAT2, CFB, IL37, GTF2F2, FLOT1, CER1, CNPY3, SLC9A7, KRT75, SCGB2A2, SARS1, TIMP1, ASCC3, CMA1, GALNT10, ITGA4, AZGP1, BRMS1, MYH3, PLK2, ADAMTS8,
SNTB1, FLT3, BCKDHA, RCAN2, OGFOD1, NGFR, HSD17B8, SLC34A2, ARSJ, RTN2, PANX1, HECW1, SLC5A1, FTSJ1, FUT1, HRC, DDX41, MYBPC2, RAP1GDS1, MYH8, PSMC5, FLRT3, HLA-DQB2, MTRR, LASP1,
SLC17A1, IFNA6, AGTR1, MLEC, SPAG7, CNTNAP2, DEFB4A, IGFBP6, VWA1, RBM8A, ENDOD1, ATG10, HARS1, KLK7, CUTA, UXT, RSF1, IFITM2, SERPINH1, MYF5, PHF24, APAF1, UBE3B, CNGB1, PSEN2,
AMELY, ADGRA2, ALDH7A1, SCGB1D2, MMP10, ARHGAP22, ACTC1, SELL, INSL3, PCYT1A, KRT12, PIH1D1, TES, EIF4G2, SLC39A2, CCDC198, VIM, EXOSC5, TRMT1, WDR46, RET, TNNT2, DPYS, CHAC1, TLR2,
MACF1, FAM30A, CDC14A, MYBPH, SUSD4, LRTM1, ADGRF5, SLAMF7, SH2B3, ERAP1, KRT23, PLAT, DPP4, MEA1, NOL10, CARD9, CD19, SPRY4, DDAH2, ANKRD27, ZFP36, FRMPD1, CXCR4, IL3, PRKN,
SOCS3, CARTPT, PTPRT, ACHE, ACSL4, DEFA6, H2BC14, ARAF, CX3CR1, ABLIM3, AVL9, GP2, IL36RN, TEC, TNFSF15, DNASE1L3, PTP4A2, ADAMTS1, ACADL, PRKCI, GLRA3, GOSR2, TCHH, P2RX7, AGL,
RBMS3, ALDH3B2, PDE12, WDR3, PLAAT4, HTR1F, ACTA1, CD22, PTPN6, DUSP6, SNHG3, ATP1B4, NUP88, CRABP2, PMCHL1, EHD2, SGK1, OXTR, OLFML2A, KCNK3, SLC17A3, YWHAE, NR1H2, CALCR, SCNN1G,
STRN4, H2BC5, EXOSC1, PSG9, PDE1C, BYSL, CYP3A7, TGM4, RNF220, ITGB2, FBXW2, NCOA2, DMAC2, FOXP3, ALG8, DOCK5, CPB1, TNNI1, PXDN, RAB1B, PEF1, IFITM3, HADHB, YARS1, BPY2,
TFE3, CCDC22, NR4A2, PDZK1IP1, TOR4A, ACAP1, GNL2, MYL11, STK10, NABP1, GOT2, ABCB4, PHACTR1, UBAP2L, IL20RA, PRDM16, COL4A1, RND3
